Organism: Homo sapiens
Source: Enrichr library LINCS L1000 Chem Pert Consensus Sigs
Set type: genes differentially expressed after treatment with a drug or compound
Resource: https://maayanlab.cloud/sigcom-lincs/#/Download

Up-regulated or higher (242):
GSTA1 SC5D ACADVL ATP2A2 ATP2B4 HELZ DSP ARMCX3 PIEZO2 ITGA5 MEF2C ARL6IP5 PRSS8 WASL KRT6A PLK2 FUT8 TF ZFR ADCY9 GLRX CTSH LRP10 PEG10 GPX3
ASNS SMTN SCARB1 CLDND1 ZMAT3 EIF4G3 RDH11 PCP4 COPG1 FKBP11 SEC24D EDEM3 FDXR DDX3Y CKM CREB3L2 PAM RABAC1 FGB SLC39A6 COPB2 NFAT5 RBKS PDIA5 SCRG1
A2M KDM5D ABAT RAP1GAP P4HB ARF4 SLC35B1 ITGAE NBPF10 PIK3C3 KRT8 IGFBP3 MAOA AZU1 UFM1 KRT6B HIPK1 SEC61A1 GSAP FAM114A1 SYBU FBXW7 CD164 PERP MPZL2
P4HA1 ACKR3 JCHAIN P4HA2 GLIPR1 MTCL1 SORBS2 ALB STK26 PCK2 ORM1 EREG SEC62 RNF139 KDELR2 GSTM3 SFN DDIT4 SLC39A14 INPP5A COPB1 INSIG2 BNIP3 SLC33A1 ALG5
TBC1D9 MTDH SLC35D1 PLD3 GOLPH3L ADAM9 SELENOP KDELR3 APOD RAB1A CXCL9 DST GSDMB RPS27L BTG1 BECN1 JAG1 TMED10 CKAP4 LDOC1 CST3 TSPAN13 SEC23A IBTK AHNAK
NID1 RFX5 PLAC8 PPP3CA GLG1 PYCR1 IDH1 DNAJB9 NUPR1 SRPRB HYOU1 CFD SQLE EFR3A UBR5 VEGFA LRPAP1 CBS NPEPL1 MBTPS1 WSB1 METRN ASCC3 HLA-F DNAJC12
SCPEP1 TRIM22 SLC7A5 APPBP2 KLF5 FBN2 ABCC5 DIO1 TMEM39A GFPT1 FLRT3 TRAM1 CDK5RAP3 GOLGB1 RPS4Y1 PPIC KCNK3 FGG MB SFRP1 CHPF PTP4A3 MDM2 CALB1 PPIB
HSP90B1 SEC63 MAGED1 ASS1 FKBP14 PDIA4 CTH FXYD3 UAP1 MYDGF NPTN ALDH3A2 MGAT2 TNFSF4 REV3L GRB7 EIF2AK3 COL4A5 EFNA1 BRD2 SESN1 RTN2 CDKN1A HERPUD1 FAM3C
EIF4G1 HSPA13 ATP2B1 S100A14 MBNL2 RASSF4 GBE1 DNAJC3 STAB1 EIF1AY NUCB2 DSE EDEM1 CSTA MICALL1 FNDC3B LAMC1 CTSG FNDC3A DUSP14 TNFRSF10B USP9Y ASPH OXR1 SLC1A1
ELK3 AHR SERPINA5 CDC50A STAG3 FEZ1 GPC1 DEGS1 SSR4 MSRB1 DRAM1 SLC2A10 PLCB1 DYNC1LI2 TMEM45A UFL1 REEP1

Down-regulated or lower (246):
ABCC4, ACOT7, ACYP1, ADD3, ADIRF, ALDH3B2, ALDH7A1, ANXA2, ARNT2, ASF1B, ASPM, ATP6V1D, AURKA, AURKB, AUTS2, BAMBI, BCAT1, BHLHE41, BID, BIRC3, BIRC5, BRCA1, BTG3, BUB1, CBR3,
CCNA1, CCNA2, CCNB1, CCNB2, CCNF, CD320, CDC25A, CDC45, CDC7, CDCA8, CDK1, CDKN3, CEMIP, CENPE, CENPF, CENPU, CEP55, CH25H, CHEK1, CHI3L1, CKS1B, CKS2, CLDN10, CLIC3, CLTB,
COL1A2, CSF2RB, CSRP2, CXCL12, DAXX, DBF4, DCK, DEFB4A, DEPDC1, DHFR, DLGAP5, DONSON, DSCC1, DTL, EGR2, EGR3, EIF2S3, EMP2, EMX2, ESR1, EXO1, EXOSC9, FABP7, FAM111A, FANCI,
FBLN5, FCGR3B, FCN1, FGF13, FGFR3, FOXM1, FRZB, GAL, GALNT6, GINS2, GMPR, GPD1L, GREB1, GTSE1, HAT1, HDAC9, HERC5, HJURP, HMGB2, HMMR, HSPA8, HSPH1, ID1, ID4, IFITM1,
IKBKE, ITK, ITM2A, KIF11, KIF14, KIF15, KIF18A, KIF18B, KIF20A, KIF23, KIF4A, KLF2, KLK10, KLK11, KLK6, KLK7, LCN2, LEF1, LMNB1, MAD2L1, MAL, MCM2, MCM3, MCM4, MCM5,
MCM6, MCM7, MDK, MELK, MIS18A, MKI67, MMD, MMP12, MMP3, MMP9, MSH2, MTHFD1, MYBL1, NCALD, NCAPG, NCAPG2, NCAPH, NDC80, NEK2, NELL2, NEMP1, NLRP2, NMU, NUDT1, NUDT21,
NUP43, NUSAP1, ODC1, OIP5, OLFM1, OLR1, PADI2, PAEP, PBK, PCLAF, PCSK1, PEBP1, PI3, PIMREG, PITPNC1, PLBD1, PODXL, POLA1, POU4F1, PPM1H, PRC1, PRIM1, PRKD3, PSMC3IP, PSRC1,
PTCH1, PTGER3, PTTG1, PXMP2, QPCT, RACGAP1, RAD23B, RAD51, RAD51AP1, RANBP1, RBM38, RBP1, RELB, RFC2, RFC3, RFC4, RFTN1, RFWD3, RNASEH2A, RNF167, RPA2, RPA3, RPL39L, RRM1, RRM2,
S100A12, S100A7, SCGB2A2, SET, SF3A2, SMC1A, SMC2, SMC4, SMYD2, SNCA, SNRPB, SPC25, SRD5A1, STAC, STMN1, SUV39H1, TACC3, TEAD4, TFAP2C, TFPI2, THBS4, TIMELESS, TKTL1, TMEM204, TMPO,
TMSB15A, TNFRSF11B, TOP2A, TOX, TPX2, TRH, TRIB2, TRIM68, TRIP13, TRMT5, TSPAN8, TTK, UBE2C, UBE2S, UCP2, USP1, VDAC1, YKT6, ZNF185, ZNF586, ZWINT

Gene list: RG7112
